# SNAI1 GSE58252 mcf7:125

Organism: Homo sapiens
Source: Enrichr library MCF7 Perturbations from GEO
Set type: genes differentially expressed in MCF7 cells after a perturbation
Resource: http://www.ncbi.nlm.nih.gov/geo/

Up-regulated or higher (287):
TMEM147-AS1, COX5A, WDR43, HSPA1A, XIST, ISL1, FOXC1, PNMA8A, CDCA7, EEF1A1P9, PLS3, EPB41L2, PTGES3, PMAIP1, PTTG1, RPLP2, NDUFS5, RWDD4, CS, RCN1, SKP2, PLEKHG4, TCEAL8, PDIA4, ABCB10,
TTC4, CCT8, FBL, RPL3, KIF18B, IMPA1, LDHB, NSUN2, SNRPD1, EIF3D, MAGT1, CYFIP2, RPS14P3, FEM1A, TCERG1, RPL4, SLC16A1, ZNF284, LRRC47, NOC3L, TSIX, PDHB, MSN, ATF4, PSAT1,
MICALL1, CAPN2, EIF3L, SACS, NRN1, COX7A2, HIGD1A, FANCE, TSPYL2, SCML2, NDUFS6, EEF1A1, CDH2, AMOT, GMNN, AEN, FAM216A, DDX21, WDR77, TCP1, RPS18, RPL23A, CCT6A, SNRPD2, MYBBP1A,
PHGDH, ETF1, HOXA9, TM2D3, GNL3, TIMM8B, MARS1, EIF3A, SUB1, CHCHD2, HMGCS1, UBL5, NDC1, TRIAP1, CSRP2, GATD1, HNRNPA3, MAP3K21, SACM1L, TOMM20, DEK, HNRNPU, AKR1B1, LARS1, UHRF1,
HEY1, ASNS, ACTMAP, RPL39, GLO1, MARCKS, SEC31B, ODC1, RPL17, VDAC2, NIPSNAP2, HOXC4, SCML1, CENPW, RPL14, ACADM, PLD6, YARS1, MZT1, ATP5MK, MYH10, WDR3, RPL36, COX7B, NAE1,
TMEM47, LOC100507328, SERBP1, TUSC1, LDHA, BEX2, BTBD1, PHB2, CCNG1, SNHG1, SRPK1, CCND2, CTPS1, SMNDC1, CASC3, EIF3K, CKB, TOMM6, LINC02381, UBA2, SNRPC, SLC39A10, CKS2, TXNDC5, MIR17HG,
HNRNPA1P33, UCHL1, CPSF6, NAXE, SAT1, PCNA, CNN3, WASF1, LOC729218, HOXA10, NXN, UBA3, EIF2S3, CNRIP1, TMA7, ZIC2, SRP9, HMGA1, ZBTB18, KHSRP, SDCBP, UQCRH, FTO, FAM171A1, PDIA6,
CCDC86, SMIM30, RPS19, CCT3, MANF, NOP56, HINT1, RPF2, ST13, HSP90B1, KHDC4, ADSL, RPS8, NOP58, RPL27A, PPA1, ZNF320, RAI14, RPL19, ECI2, YBX1, NUDT19, C1QBP, SERF2, RABGGTB,
SOD1, JUN, CDC7, RPL5, ATP5PF, MLLT11, RPS15, TSNAX, SLAIN1, PGM1, CD81, MDC1, MSTO1, RNF138, DDT, DLEU2, KLHL15, CHORDC1, ZNF711, PET100, GPX1, VBP1, NTPCR, TWIST1, TUBB,
GSTP1, ROBO1, DENND5A, NDUFB8, KCTD12, NPM1, HSPA1B, STRADB, ZRANB2, PPP1CC, FLVCR1, UBLCP1, TBC1D4, SHLD2, RPL7L1, EEF1E1, TUBB2B, SUSD5, HOXD10, OAT, SLIT2, HNRNPA0, PITPNB, SCHIP1, MRPL36,
TMEM45A, DEGS1, GJA1, LIN28B, ATP5MC3, DLX2, NARS1, COA6, IPO7, GLA, NCR3LG1, TOMM7, MEA1, SRP19, PARP1, AMY2B, MTPN, PPIL1, HNRNPA1P10, YWHAE, RPS2, ITGB3BP, LOC100289079, IARS1, TUBA1A,
DARS1, SLC35F1, FAT1, HSPA5, NPTX2, PRDX4, PRPS2, LBR, BST2, PGAM1, PFAS, HAND1

Down-regulated or lower (313):
DYNC2I2, SLC38A2, TMBIM6, TSPAN13, BASP1, SUPT4H1, DCPH1, H2BC21, EMP2, SFN, MT2A, HIPK1, PPIC, ARL6IP1, GAPDH, MYB, SDC1, CDH3, S100A16, TGFBI, TAX1BP3, CFL1, CLTC, AQP3, KRT19,
GID8, H19, SERINC5, SELL, ESRP2, SMIM14, SELENOW, IRF2BPL, RAB6A, ZNF185, TFF1, C11ORF48, MEST, CMC2, UGDH, YWHAZ, MALAT1, PRR11, SRP14, TSEN34, SULF1, TRIM37, SACK1B, CEP15, PKIB,
LXN, TRIM33, KRTCAP3, BCAS2, PLK2, PLP2, ALDOA, BRIP1, KARS1, PFDN4, CDC42SE1, PABPC3, CSDE1, GNAS, HIF1A, RPL12, RTN3, S100A10, DCAF6, TPBG, TXNIP, PIK3C2B, MIR21, LASP1, OCIAD2,
GPHRA, MT-ND3, JUNB, PMEPA1, PTPA, PTTG1IP, CELSR2, FTH1, LOC100506100, ACTB, RAB8A, SSH3, HMGN1, NELFCD, FREM2, MT-CO2, PARD6B, TUBB3, MYL12B, KRT18, SEMA3C, ATP5F1E, IER2, IFITM3, THOC7,
AIF1L, MARVELD2, RETREG2, PPM1D, TOB1, EPCAM, ARRDC3, SLC39A6, FXYD3, PRICKLE2, NHERF1, HMGB3, TSPYL5, EGR1, ZG16B, UBE4A, CTSD, LOC100505497, PEX11B, SDC4, BCAS3, KRT80, NBPF9, FTH1P5, LAMA5,
CDK2AP1, NBPF14, RAP2C, GSTM3, MYD88, RPS11, TMC4, PPP3CA, ST6GALNAC2, PSME2, NPY1R, GREB1, TMSB4X, FOXA1, KPNA2, H3-3B, CLU, PRELID3B, MRFAP1, MT-ND2, ZFAS1, FGD5-AS1, PTMAP5, XBP1, MB,
CLIC1, TMEM64, CYB561, TFAP2C, RAB25, ESRP1, ATP1B1, USP32, COX8A, NCOA3, C19orf33, PSMD5, IRS1, ANXA2, MAPK6, SLC39A11, RAB13, MT-CO3, IFITM2, RAB15, MRFAP1L1, MT-ND4, SHH, HMGN2, SPINT2,
SH3BGRL, CREB3L4, FAM174B, NDUFB9, NMD3, CSRP1, SMG1P5, ARMCX3, SPPL2A, RAB3D, ARMCX6, TPD52L1, RPL36A, PSME1, PROM2, PSMC5, DSTN, PIAS3, LAPTM4A, H2BC12, PTMA, S100A13, ASAP2, SKA2, AURKA,
DBI, DHX40, KDM2A, UPK2, TMEM150C, DYNLT3, NFKBIZ, MAL2, VAMP8, PSMB4, KRT8, APPBP2, SF3B4, AGR2, VMP1, TUBD1, RPL30, GRB2, ATP6V0E1, TCEAL4, DDX6, LFNG, SPTSSB, BRK1, SMARCD2,
LGALS3, SUMF1, NQO1, CD24, TMSB10, SYTL5, RPL13, RPS6KB1, NR2F2, RAB1B, GABARAP, GPRC5A, NEDD8, ATP9A, TSTD1, DKK1, GRHL2, DDR1, CDIPT, HMGB1, GATA3, PSMD6, RNF114, BAMBI, PRSS23,
IER3, MYO5C, GABARAPL2, TUFT1, TUBB4B, NRAS, JUP, PPP1CA, RPL13AP6, PRRT3, ZNG1F, LDOC1, ZHX2, SYNE4, CHTF8, NBPF15, HEATR6, HENMT1, SLC6A14, MIR4435-2HG, GFRA1, CNN2, HMCN1, MYL12A, MYL6,
MREG, FTL, COX6C, G6PD, HSPB1, ZNG1A, S100P, LOC645722, LGALS1, ARMCX1, CDH1, SULF2, ARPC1B, NME7, TATDN1, DECR1, ZDHHC7, OPHN1, H2AC18, MLPH, ANXA2P2, LOC158960, SUMO3, RAD51C, INTS2,
MT-CO1, TPT1, SNHG19, PPDPF, NET1, CBX1, CRABP2, CERS2, H1-0, CD63, USP32P2, ZNF217, S100A11

Study: GSE58252
